Samples Various Anti-Hcv Shrnas GSE55131 1
Mus musculus, Enrichr library RNAseq Automatic GEO Signatures Mouse

Study: GSE55131
Set type: genes differentially expressed between conditions of a GEO RNA-seq study

Up-regulated or higher (250):
Mtrnr2l7, Aars2, Ubiad1, Ufl1, GM20721, Pram1, GM21897, Dus1l, Gm2004, Kansl1, Txndc11, Fut8, Cdkal1, Cyp2d9, Hcn3, Abcf2, Abcd4, Cphx1, Ralgapb, Ces2d-ps, Nr1h4, Mdga2, Wnt2, Cd163, Anks1,
Fabp7, Snx19, Lrrc59, Hyou1, Pdzrn3, Ercc6, Cxcr3, Cnot3, Pdhx, Hsph1, Lrch3, Glul, Nprl3, Cd36, Atp6v0a2, Cln8, Gm13597, Plcg1, Gm10382, Slc13a4, Slc10a7, Gtf2ird2, Gm42878, 4833439L19Rik, S1pr3,
Kif3c, Adat3, Carmil1, Npr3, Zfp808, Orc5, Chordc1, Gm14421, St6galnac4, Slc25a21, Fcsk, Gmip, Tnfrsf22, Mical3, Glrx, Sec23b, Phaf1, Tor1b, Wdr89, Slc12a5, Slc22a3, Phtf1, Gm6882, Mpi, Fam171a2,
Rbm10, St3gal5, Hivep1, Smoc1, Tedc2, Farp1, Fig4, Ttpal, Wdr31, Gpd2, Gm20708, Tubgcp6, Mark3, Tmem214, Syvn1, Rerg, Atg13, Rbm14, Apoa4, Dlx6, Hltf, Cds1, Pls1, Raph1, Cttnbp2,
Col24a1, Eif2b3, Gm28557, Nr1i2, Gdf2, Usp48, Aars1, Fmo1, Eif2d, Cyp2d34, Sfswap, Ntng2, Lamb3, Slc37a4, Banp, 1810055G02Rik, Baiap2l1, Slc19a1, Rec8, She, Taf4b, Tank, Stxbp5, Xpnpep1, Ccr5,
Ehd3, Plpp1, Dmxl2, Tkfc, Cdhr5, Crocc, Sbk1, Eva1c, Celsr1, Adpgk, Ttbk1, Abhd6, Prkca, Clpb, Kit, Gm11400, Plag1, Hook2, Ints3, Hmg20a, Zfyve9, Afg1l, Tbx6, Ces2e, Kcnab1,
Cdh4, Letm1, Ppp1r10, Tsku, Apba3, Alg12, Cfap20dc, Tfg, Ero1b, Ube2d-ps, Thrsp, Slc38a11, Srprb, Tmtc4, Herpud1, B230307C23Rik, Slc39a4, Uba1y, Gal3st2c, Wars2, Col13a1, Nlk, Rhbdd2, Nlrp1b, Slc52a2,
Gde1, Ncbp1, Rnf126, Sytl4, Pphln1, Lmnb2, Lpin1, Brd9, Clec4f, Nup93, Ercc3, Tmem102, Cacna1a, Ppme1, Mtmr10, Pik3r1, Rpusd3, Abcg2, Lman1, Acot8, Cdk18, Nxpe2, Igf2bp2, Fam110c, Nr0b2,
Sh3gl2, Oas2, Per2, Pbx4, Lrrn3, Uty, Gm38392, Coq10b, Gmps, Spag8, Tlr5, H4c16, Phlda1, B4galt7, Dip2b, Mroh2a, Ints1, Trabd, Tcof1, Myo19, Rapgef4, Dcun1d2, Eif2ak3, Gfm2, Trim41,
Trp53inp2, Dnm2, Tmem186, Lars2, Arf2, Lrrc28, Ftsj1, Mrip-ps, Ptpn22, Hs3st3a1, Uxs1, GM15662, Ttc23, Extl1, Alpl, Trim7, Gpd1, Nek1, Eif1ad, Gucd1, Alas1, Pgd, Snrk, Slc2a2, A330044P14RIK

Down-regulated or lower (250):
2310002L09Rik, Ackr3, Acmsd, Acss1, Acta1, Actn3, Adipoq, AI467606, Ak1, Amhr2, Ampd1, Ank1, Ankrd23, Aph1b, Aph1c, Apol7c, Arhgap6, Arl5c, Armcx3, Art1, Asb4, Asb7, Atp1a2, Atp2a1, B9d1,
Bahd1, Cacna2d1, Calhm5, Calhm6, Casq1, Cav1, Cav3, Cavin3, Cavin4, Cbs, Ccl19-ps4, Ccl21a, Ccn2, Cd247, Cfd, Chmp2b, Cilp, Ckm, Ckmt2, Clec3b, Clip4, Cnn1, Coro6, Cox8b, Ctdspl,
Cxcr5, Cyb5r1, Des, Dnai1, Dnajc27, Dpt, Dsel, Dzip1, Ece2, Ecm2, Eef1a2, Efna1, Eno3, Nbl1, Esm1, Exo5, Fabp3, Fam174a, Fbln1, Fbxo32, Fbxo40, Fhl1, Flnc, Fndc1, Fosl2,
Frg1, Fsd2, Fundc2, Fxyd6, Fzd6, Galnt15, Galntl6, Gapdhrt, Gas2, Gemin8, Gins2, Gjc1, Glycam1, Gm19426, Gm8893, Gpm6a, Gpm6b, Gpr174, Grhl1, Gsn, Gys1, Hrc, Hspa12b, Htra1, Htra3,
Id1, Id2, Igfbp5, Il1b, Il1rn, Il7, Ing2, Irf5, Itm2a, Klf4, Klhl31, Klhl41, Klk8, Ldhb, Lix1l, Lmod2, Lrrc8e, Lsp1, Ly6g6c, Lynx1, Lysmd2, Lyz1, Magohb, Mapkapk3, Mat2b,
Mb, Mgp, Midn, Mllt3, Mmd2, Mmrn1, Mpzl1, Mturn, Mybpc1, Mybpc2, Myh1, Myh2, Myh4, Myh7, Myh8, Myl1, Myl2, Myl3, Mylk2, Mylpf, Myoc, Myom2, Myot, Myoz1, Myoz2,
Nab2, Ndn, Nemp1, Nemp2, Neurl1a, Nexn, Nfe2l3, Ngf, Nipal2, Nr4a1, Nrap, Nrgn, Obscn, Pfkm, Pgam2, Phf13, Pi16, Pim2, Pkia, Plcd4, Plxdc2, Ccn3, Ppp1r13b, Ppp1r27, Ppp1r3c,
Prr36, Prss23, Ptpre, Pvalb, Pygm, Pygo2, Rab36, Ranbp9, Rasal1, Rasgef1b, Rell1, Retn, Retnla, Rfc5, Ripor1, Rit1, Rnf141, Rnf225, RP23-234F23.1, Rpl3l, Rtn2, Ryr1, Samd4, Sav1, Sbsn,
Sertad1, Sertad3, Sgk1, Sh3bgr, Sh3bp4, Shisa2, Sik1, Ska2, Slbp, Slc24a3, Slc25a4, Slc36a4, Slc37a1, Slc8b1, Sln, Smad7, Smtnl1, Smtnl2, Smyd1, Sprr2a2, Srl, Sstr2, Stx6, Sun2, Synpo2,
Tagln3, Tcap, Tcf3, Tcf7, Tgfbi, Tm2d1, Tmem182, Tmem38a, Tmem69, Tmod4, Tmtc1, Tnnc1, Tnnc2, Tnni2, Tnnt1, Tnnt3, Tsc22d4, Ttn, Tube1, Txlnb, Upk3b, Usf1, Xirp2, Yipf4, Zup1
